# FANCF

Organism: Homo sapiens
Source: CM4AI KOLF21J CRISPRi Gene Perturbation Atlas, Harmonizome

Up-regulated genes (227):
MYL3 SUN3 TMEM191B SAYSD1 WNT4 GNGT2 MYLK2 ATOH7 PLVAP CCDC83 FBXO16 ITPKA KCNA7 SCN2A ASTL TNFSF15 CRTAM CD38 MSX1 HSFX3 IGIP CAVIN2 GPR183 FMO2 SCT
S100B RFX8 TMPRSS7 KLHL31 RPL37A NR1I3 MAP1LC3C COMMD10 OR2L5 PRSS54 KCNE2 GP1BB MKRN3 NUTM2F SLC5A8 RABL3 ANKRD61 PPIE DMBX1 ARHGAP15 P2RX1 ALOX5AP ABCB1 ZNF684 ABCA8
RASAL3 PAPOLB SLFN13 LGI1 TACR2 ACKR5 SELPLG PEAK3 ALDOC SMC1A TM4SF20 TPH1 PIH1D2 ADGRE3 C16orf54 GPR22 ZNF829 BFSP2 NAPSA KASH5 RGPD6 DERPC LTB C1orf146 ZNF408
TSLP EFCAB3 ABCG8 PCDHGA9 ANXA1 APC2 HEPN1 GAPVD1 NDP NBEA LEKR1 ABR CFAP54 CARS1 HCLS1 SPATA46 F2RL2 GSK3A BNIP2 POLR2L RAB7B TTC22 OR51I1 ACTR1A PPP1R17
FOXJ1 SLC35G5 SLC2A2 TAB1 SLC22A7 LIN7B TAF7L CSTL1 SPMIP1 SPI1 FCGR2A PCDHGA11 HPCAL4 CYP2C19 MAGED4 SIX2 CPSF4L TMTC2 OR2A5 ZFAND3 SMPD2 EXTL1 FNDC7 MTNR1B IMPG1
PLAAT4 RESP18 CDK1 FRMD4A GPR82 MYADML2 KCTD21 ENO4 CREB3L3 TAS2R19 NECAB3 SNPH MBOAT4 AREL1 NCALD PARD3 CCDC159 CAMK2A AMBP VAV1 RHCG MMP19 ERVFRD-1 CHRNA10 VSIG1
TTC29 NTF4 TAS1R1 RSPH10B TEX48 CCER2 LRRC32 ITPRID1 NAAA UBQLNL SELP FAM167B RAB36 STAB1 ZZZ3 PIRT CCL27 PHKB SERPINB4 PRRX1 CCDC57 ZMAT1 CAPN9 KPNA7 PROKR1
DIPK1B KCNJ9 LRRC43 ZFP57 MOGAT1 DCAF12L1 NAGK SLC38A8 OR1D2 AMN OR52K1 TRMT5 MAP3K7CL PPM1F TAFA3 BTBD9 GPAT3 CLCNKA CCL26 EVI2A LOC124903372 PASK AZGP1 ZNF93 LGALS9
PIGZ IFT70A JSRP1 ISLR ALPK1 C3orf22 SERPINB2 PCDHGB5 CLDN14 NIBAN3 SLX1A HTD2 OXER1 P2RY8 LRRC63 ZPBP RNASE7 GTSF1 EIF3J SRGN CERKL TACSTD2 CD19 MYF6 TRIM17
ZNF556 SPX
